CPC006 MCF7 24H-su11652-10.0
Homo sapiens, Enrichr library LINCS L1000 Chem Pert

Set type: genes differentially expressed after treatment with a drug or compound
Resource: https://clue.io/

Up-regulated or higher (106):
ABI2, ACSL1, ADAM28, ADCYAP1, AGO2, AKIRIN2-AS1, AKR1A1, AKR1C3, ALG12, AMDHD2, APBB2, APOE, APPBP2, ARID5B, ASB4, ASMTL, ATXN10, BHLHE40, BLCAP, BMP7, C2CD2L, C2orf68, C5, CACNA1D, CACNA2D2,
CACNG5, CAPG, CAPN10, CARMIL1, CASP6, CBFA2T2, CCDC6, CCL5, CCR9, CD2AP, CDC14B, CDC20, CDHR1, CEP68, CFH, CHAC1, CLIP1, CLU, CRISP1, CYTH1, DAPK1, DBP, DCAF11, DICER1, DTL,
EDA2R, EI24, ELAVL1, ENDOU, ENPP1, ENSA, ERLIN1, EXOG, FDFT1, FOXC2, GCLC, GGCX, GOLGA2, HLA-DRA, HSPA13, HSPH1, IFT122, IGHM, IQGAP1, ITGB1BP1, ITGB2, KIDINS220, LMO4, MAPKBP1, MARS1,
MCM3, MIA2, MKNK1, MLN, NPM1, OSGIN1, PDLIM2, PNP, POU5F1P4, PRPF18, PSMB5, PTGES, PTK2B, RAD50, SYK, SYNGR3, TAF1A, TAF4, TM2D3, TMEM230, UBQLN2, VPS26C, YME1L1, ZNF365, ZNF839,
ZNF84, ZNF93, ZNRF4, ZP2, ZRSR2, ZZEF1

Down-regulated or lower (151):
AAK1, ABCG1, ABHD2, ACOX1, ACRV1, ADAM3A, ADAM5, ADCK2, ADGRB1, ADSS2, AGGF1, AKAP13, AKAP17A, ALAD, ALDH6A1, AMD1, AMH, ANKLE2, ANKRD2, ANO10, ANXA3, AP1M2, AP2S1, APBB2, APP,
ARL1, ARMC8, ASB1, ASS1, ASTN1, ATIC, ATN1, ATP8B4, BABAM2, BAHD1, BCAR3, BCL6, BECN1, C22orf31, CACNG2, CALR, CAPN3, CCL8, CCT7, CD53, CD6, CD86, CDC16, CDH18, CDHR5,
CDKL3, CDKL5, CENPN, CES3, CETN3, CLEC5A, CLSTN1, CNOT3, CNOT4, COCH, CYP1A1, DAXX, DCAKD, DDOST, DEGS1, DNASE2, DPY19L1, DSCC1, DTX3, DUSP14, DUSP3, EED, EFCAB14, EIF5A2, EML3,
EPB41L1, FBXO2, FDPS, FGF14, FGF2, FGFR1, FIP1L1, FLAD1, FLJ11292, FXR1, GABPB1, GABPB1-IT1, GABRG2, GABRP, GAP43, GAS7, GFER, GFI1B, GINS3, GIPC1, GOLGA4, GOLGA7, GP2, GPLD1, GPR15,
GPR37L1, GPRC5B, GPX7, GRAMD1C, GRK3, GUCY1A2, H2BC5, H2BC8, HMGCS1, ICAM3, IFNA2, IKBKE, IL1B, IL1R1, KIF14, KIFBP, KLHL35, KNG1, LBR, LRRC41, LSR, MAP4K4, MAPK13, MEF2C, MROH9,
NET1, NIBAN1, NISCH, NT5DC2, OXCT1, PAK4, PARP2, PIN1, PIP4K2B, PTPRC, RALA, RPS6, RPS6KA1, SATB1, SINHCAF, ST3GAL5, TCERG1, TGFBR2, TIMM17B, TOR1A, TPD52L2, TSPAN3, UFM1, WASF3, WIPF2,
ZDHHC6
